LCL161
Homo sapiens, Enrichr library Proteomics Drug Atlas 2023

Set type: proteins whose abundance changes after treatment with a compound
Resource: https://www.nature.com/articles/s41587-022-01539-0

Up-regulated or higher (148):
- KDM6B (lysine demethylase 6B)
- LYRM2 (LYR motif containing 2)
- DCTN5 (dynactin subunit 5)
- ZBTB48 (zinc finger and BTB domain containing 48)
- FBXO17 (F-box protein 17)
- UBAP2L (ubiquitin associated protein 2 like)
- CRAMP1 (cramped chromatin regulator 1)
- NCOA4 (nuclear receptor coactivator 4)
- POLR3B (RNA polymerase III subunit B)
- ZMYM5 (zinc finger MYM-type containing 5)
- NUDCD2 (NudC domain containing 2)
- SAMD12 (sterile alpha motif domain containing 12)
- VWA3B (von Willebrand factor A domain containing 3B)
- MTR (5-methyltetrahydrofolate-homocysteine methyltransferase)
- EEF1A1 (eukaryotic translation elongation factor 1 alpha 1)
- MLPH (melanophilin)
- LIG4 (DNA ligase 4)
- ZNF799 (zinc finger protein 799)
- ARHGEF4 (Rho guanine nucleotide exchange factor 4)
- DUSP5 (dual specificity phosphatase 5)
- SOCS2 (suppressor of cytokine signaling 2)
- ZNF503 (zinc finger protein 503)
- DRC4 (dynein regulatory complex subunit 4)
- CDC25A (cell division cycle 25A)
- CAPN15 (calpain 15)
- MAP2K1 (mitogen-activated protein kinase kinase 1)
- ISCU (iron-sulfur cluster assembly enzyme)
- LDLR (low density lipoprotein receptor)
- NCBP2AS2 (NCBP2 antisense 2 (head to head))
- CALU (calumenin)
- LZTR1 (leucine zipper like post translational regulator 1)
- FKBP1A (FKBP prolyl isomerase 1A)
- MFF (mitochondrial fission factor)
- GSKIP (GSK3B interacting protein)
- TAX1BP3 (Tax1 binding protein 3)
- ARHGEF40 (Rho guanine nucleotide exchange factor 40)
- METAP1 (methionyl aminopeptidase 1)
- MSRB2 (methionine sulfoxide reductase B2)
- KCTD17 (potassium channel tetramerization domain containing 17)
- RCHY1 (ring finger and CHY zinc finger domain containing 1)
- RNF13 (ring finger protein 13)
- CD63 (CD63 molecule)
- ERBB4 (erb-b2 receptor tyrosine kinase 4)
- SSR1 (signal sequence receptor subunit 1)
- NBR1 (NBR1 autophagy cargo receptor)
- PYGO2 (pygopus family PHD finger 2)
- SELENOK (selenoprotein K)
- TMEM175 (transmembrane protein 175)
- GDI1 (GDP dissociation inhibitor 1)
- GRPEL2 (GrpE like 2, mitochondrial)
- KDELR1 (KDEL endoplasmic reticulum protein retention receptor 1)
- MSL3 (MSL complex subunit 3)
- NIPA2 (NIPA magnesium transporter 2)
- DDX5 (DEAD-box helicase 5)
- ARHGEF6 (Rac/Cdc42 guanine nucleotide exchange factor 6)
- SPIDR (scaffold protein involved in DNA repair)
- STK25 (serine/threonine kinase 25)
- GDE1 (glycerophosphodiester phosphodiesterase 1)
- PUM1 (pumilio RNA binding family member 1)
- RPS27A (ribosomal protein S27a)
- MYNN (myoneurin)
- EIF3I (eukaryotic translation initiation factor 3 subunit I)
- TNFRSF10A (TNF receptor superfamily member 10a)
- CTSC (cathepsin C)
- CEBPB (CCAAT enhancer binding protein beta)
- RAB5A (RAB5A, member RAS oncogene family)
- ZC3H14 (zinc finger CCCH-type containing 14)
- F2 (coagulation factor II, thrombin)
- RABEP2 (rabaptin, RAB GTPase binding effector protein 2)
- SCMH1 (Scm polycomb group protein homolog 1)
- SIVA1 (SIVA1 apoptosis inducing factor)
- GABARAPL1 (GABA type A receptor associated protein like 1)
- TPM1 (tropomyosin 1)
- AMD1 (adenosylmethionine decarboxylase 1)
- NOTCH2 (notch receptor 2)
- FLYWCH1 (FLYWCH-type zinc finger 1)
- NCOA6 (nuclear receptor coactivator 6)
- SLF1 (SMC5/6 complex localization factor 1)
- SHCBP1 (SHC binding and spindle associated 1)
- STARD9 (StAR related lipid transfer domain containing 9)
- SRXN1 (sulfiredoxin 1)
- RAP1B (RAP1B, member of RAS oncogene family)
- CBFB (core-binding factor subunit beta)
- FBXL15 (F-box and leucine rich repeat protein 15)
- TERF2IP (TERF2 interacting protein)
- GABPB1 (GA binding protein transcription factor subunit beta 1)
- SRSF9 (serine and arginine rich splicing factor 9)
- ATF3 (activating transcription factor 3)
- ARHGAP42 (Rho GTPase activating protein 42)
- NFKBIB (NFKB inhibitor beta)
- HSPA1L (heat shock protein family A (Hsp70) member 1 like)
- RGN (regucalcin)
- BBS9 (Bardet-Biedl syndrome 9)
- ZNF483 (zinc finger protein 483)
- LATS2 (large tumor suppressor kinase 2)
- TMTC4 (transmembrane O-mannosyltransferase targeting cadherins 4)
- BCL2L12 (BCL2 like 12)
- SGTA (small glutamine rich tetratricopeptide repeat co-chaperone alpha)
- ZNF335 (zinc finger protein 335)
- CDC42EP3 (CDC42 effector protein 3)
- ZNF706 (zinc finger protein 706)
- TAX1BP1 (Tax1 binding protein 1)
- SLC38A2 (solute carrier family 38 member 2)
- APOB (apolipoprotein B)
- RELB (RELB proto-oncogene, NF-kB subunit)
- EVI5L (ecotropic viral integration site 5 like)
- FBXO34 (F-box protein 34)
- ATP7B (ATPase copper transporting beta)
- ZFP36L1 (ZFP36 like 1 zinc finger CCCH-type)
- BAG3 (BAG cochaperone 3)
- ZNF729 (zinc finger protein 729)
- PSMF1 (proteasome inhibitor subunit 1)
- HLA-B (major histocompatibility complex, class I, B)
- MED8 (mediator complex subunit 8)
- ZNF195 (zinc finger protein 195)
- GPATCH4 (G-patch domain containing 4 (gene/pseudogene))
- RELCH (RAB11 binding and LisH domain, coiled-coil and HEAT repeat containing)
- MAP1LC3B2 (microtubule associated protein 1 light chain 3 beta 2)
- SKA3 (spindle and kinetochore associated complex subunit 3)
- HSPE1 (heat shock protein family E (Hsp10) member 1)
- GRWD1 (glutamate rich WD repeat containing 1)
- NPM3 (nucleophosmin/nucleoplasmin 3)
- RBMXL1 (RBMX like 1)
- WDR5B (WD repeat domain 5B)
- TET3 (tet methylcytosine dioxygenase 3)
- F5 (coagulation factor V)
- USP13 (ubiquitin specific peptidase 13)
- MOSPD1 (motile sperm domain containing 1)
- RAMAC (RNA guanine-7 methyltransferase activating subunit)
- G3BP2 (G3BP stress granule assembly factor 2)
- PLEKHB2 (pleckstrin homology domain containing B2)
- ZFHX3 (zinc finger homeobox 3)
- CDC25B (cell division cycle 25B)
- TMEM248 (transmembrane protein 248)
- TOB2 (transducer of ERBB2, 2)
- CCDC138 (coiled-coil domain containing 138)
- CKS1B (CDC28 protein kinase regulatory subunit 1B)
- CKS2 (CDC28 protein kinase regulatory subunit 2)
- CPPED1 (calcineurin like phosphoesterase domain containing 1)
- HM13 (histocompatibility minor 13)
- SPRY4 (sprouty RTK signaling antagonist 4)
- TNFAIP3 (TNF alpha induced protein 3)
- OSTF1 (osteoclast stimulating factor 1)
- DOT1L (DOT1 like histone lysine methyltransferase)
- OTUD3 (OTU deubiquitinase 3)
- CDKN1A (cyclin dependent kinase inhibitor 1A)
- TIPIN (TIMELESS interacting protein)
- HIVEP2 (HIVEP zinc finger 2)

Down-regulated or lower (143):
ABHD15 ACP6 ACTBL2 ADAT1 AKNA AKR7A2 ANKS6 ANXA2 APEX2 API5 ARFGEF1 ARL4A ASAH1 BIRC2 BIRC6 BTG3 CALM2 CCN3 CD58 CD59 CETN1 CHST7 CHURC1 CLDN7 CLIC3
CLK4 COBL COMMD6 COPB2 COX7A2 CRELD1 DAAM1 DCXR DDX60L DEAF1 DHRS11 DOP1A EHF EIF4H ELMO2 ELMO3 ETV3 EXO1 F13A1 FAAH FBXL2 FOXO1 GIGYF1 GINS1 GSTT2
HECW1 HGH1 HMGCR HSF2 IFIT3 IPO8 IQSEC1 ITGB1BP1 KCNN4 LIMCH1 LTN1 LYPLA2 LYRM1 LYRM7 M1AP MLXIPL MOCOS NAA80 NAAA NEK6 NFKB1 NFKB2 NOLC1 NUDT6 OGFOD2
OGFRL1 OSBPL7 PALM3 PDCD4 PDE4A PDE5A PDLIM5 PFN2 PHGDH POGZ PPP1R3D PPP3CA PPT1 PRDX3 PSMG3 PSPC1 PWP1 PYCR3 RACK1 RAD52 RARA RASGRP2 RHBDD1 RNASEH1 RPL37
RPS6 SARDH SERF2 SERPINE2 SGSM1 SH2D5 SHANK2 SLC25A36 SLC27A3 SLC38A10 SMARCA2 SNAP91 SNX21 SOWAHC SOX9 SP100 STK17B SUGCT SUMO2 SUSD2 SYNE1 TARDBP TCHP TFDP2 TIMM8A
TMC6 TNNC2 TRIM9 TSLIG1 TSN TXNL1 UCHL5 UHMK1 USP43 VRK1 YIPF6 ZBTB17 ZFYVE21 ZKSCAN3 ZNF165 ZNF236 ZNF721 ZSCAN26
